ACAD9
Homo sapiens, CM4AI KOLF21J CRISPRi Gene Perturbation Atlas, Harmonizome

Up-regulated genes (321):
ADGRF1, ZBTB16, SET, SMIM17, CFAP68, ZAN, RGPD1, MT1H, PTBP1, NLRC5, FCN3, ELAC1, PGF, IGFN1, SNCA, C3orf49, ZNF641, SAXO5, C17orf107, SP140, CTNNA2, DRC3, ADAM8, PPP1CC, SLC9B1,
H3C13, PITHD1, ABI3, SURF2, SYNGR4, CD300A, PTPN7, GAPDHS, XPNPEP2, UBXN1, GSDMC, C9orf152, HGFAC, NR0B1, RPL9, PRPF31, DNAH8, GPAT4, LMO1, GOLGA8N, TPPP, TPM4, FRMPD1, AOC2, AQP3,
NFIA, CTSS, TNMD, ELMO3, NOAZFP, DNAH10, CCNA1, CDHR1, AIFM3, ADAM21, TARS3, SESN1, CST1, DUSP13B, CCDC74B, KIF2B, ITGBL1, CCDC69, LRRC75A, SEC61A2, MYADML2, TFF3, ZNF784, ZCCHC18, POLR3G,
ASB12, HEPHL1, F2RL2, ZNF625, NPHS2, PDE1C, SPAG8, IRX3, ZNF586, OVGP1, KCNIP2, CREM, GPER1, MYH7B, SLC28A2, TBX6, FAU, OLAH, GP1BA, MARK4, ANPEP, SP100, HLA-DMB, BTNL8, ANXA13,
PDE1A, RASSF9, TMEM187, SPAG1, PLN, SLX1A, TMEM71, OGA, RMC1, IGFBP5, B3GNT9, PROKR1, RPL7, TINCR, TFAP2E, PANX2, SMOC1, LAMP3, HMGXB4, SDSL, ITGB1BP2, PEX1, MT1X, PRDX1, ARHGEF15,
EFL1, TNFSF4, AQP9, PTK6, TMX3, SPAM1, UBA52, CNGA4, TMEM81, EGFL6, TMEM238L, FNDC11, FRZB, SLC44A4, FAM3D, TAS2R13, TSPAN16, MUSTN1, NHLH2, SLC6A1, EFCAB12, KDM3B, TMSB15A, ADAM32, FAM151B,
PRKAB1, PGPEP1, BMP8B, WFDC10B, SLC10A4, CCDC163, IFTAP, NFE2, EEF1A1, SCN2A, PGCKA1, C2orf81, RNASE6, PCDHA6, ILRUN, PPP1R42, ACAD8, AZI2, GJA4, LIME1, PPP1R1A, PLA2G4A, APEX2, CCR9, YY2,
FSD2, SPATA12, SNTB2, RGPD5, LOC124903372, ZNF837, THPO, RABGGTA, RHCE, C2orf80, STARD9, COL19A1, NIBAN3, THSD1, NDUFB5, TEX30, KCNH4, ELAVL4, DOC2B, CARD18, TTC21A, ADH4, ALS2CL, PNPLA7, PMP2,
ZNF76, SLC25A5, PCDH9, NOS2, MYO15B, SERPINB4, IGFBP4, ASB4, FBXL2, NYAP1, TAOK3, ACTC1, FKBP6, GPX2, CD200R1L, PPP2R3B, PRXL2A, RSPRY1, IDI2, ST8SIA1, MYRF, SSC5D, IFITM10, LRRIQ4, FGF8,
COPB1, C1orf53, RASA4B, LDHD, CD180, HSPB6, NFILZ, PHGDH, EBI3, CFAP43, PNMA5, CALHM2, CD96, MIXL1, TGM3, P3H1, NTHL1, MT1G, ARGFX, TMEM213, DRICH1, BRICD5, ADAMTS9, RPS17, EPN3,
CD52, PAQR6, HTATSF1, PLEKHG5, TRIM73, TMEM171, LANCL3, FZR1, FTL, MLLT10, TLE6, SPATA32, SCN1B, PSMA1, CDC42EP5, RTN4RL1, TMEM121, TMT1B, DTX4, GPR162, RPL22, BGN, TNFRSF11B, CYP2F1, TOP1MT,
CCDC110, LOXHD1, FGD3, LINGO3, DRC1, INSYN1, NPC2, PROC, LRP2, AKR1C2, PROK2, PFDN1, UBA2, ICAM2, OR2B6, PLCXD3, UPK3BL1, CEBPB, DACT3, SKA3, SFTPB, NUCLEOLIN, DRD3, RPS3A, GHRH,
PCDHB4, C5AR2, ZNF25, MEOX2, LGALS9, AMBP, ACO1, IL5RA, CCR3, EFCAB9, KCTD19, ANKRD31, BST1, NXPH3, MAP4K3, RFXAP, OSTC, SOX4, COPRS, PARD3B, SH2D1B
